Gene list: CPC006 A673 6H-bi 2536-10.0
Species: Homo sapiens
Database: Enrichr library LINCS L1000 Chem Pert
Set type: genes differentially expressed after treatment with a drug or compound
Resource: https://clue.io/

Up-regulated or higher (142):
- ACKR4 (atypical chemokine receptor 4)
- ACO2 (aconitase 2)
- ADGRL4 (adhesion G protein-coupled receptor L4)
- AGRN (agrin)
- AHCYL2 (adenosylhomocysteinase like 2)
- AKR1C1 (aldo-keto reductase family 1 member C1)
- AKR1C3 (aldo-keto reductase family 1 member C3)
- ALDH4A1 (aldehyde dehydrogenase 4 family member A1)
- ANGEL2 (angel homolog 2)
- AOX1 (aldehyde oxidase 1)
- AP1S1 (adaptor related protein complex 1 subunit sigma 1)
- APBA1 (amyloid beta precursor protein binding family A member 1)
- APBB2 (amyloid beta precursor protein binding family B member 2)
- APOC4 (apolipoprotein C4)
- APOE (apolipoprotein E)
- ARHGAP28 (Rho GTPase activating protein 28)
- ARIH1 (ariadne RBR E3 ubiquitin protein ligase 1)
- ARL6IP4 (ARF like GTPase 6 interacting protein 4)
- ARPP19 (cAMP regulated phosphoprotein 19)
- ASGR1 (asialoglycoprotein receptor 1)
- ASGR2 (asialoglycoprotein receptor 2)
- ATN1 (atrophin 1)
- ATP2B2 (ATPase plasma membrane Ca2+ transporting 2)
- ATP6V0A2 (ATPase H+ transporting V0 subunit a2)
- ATP6V1F (ATPase H+ transporting V1 subunit F)
- ATXN1 (ataxin 1)
- AURKA (aurora kinase A)
- BAIAP2 (BAR/IMD domain containing adaptor protein 2)
- BAX (BCL2 associated X, apoptosis regulator)
- BBIP1 (BBSome interacting protein 1)
- BCL6 (BCL6 transcription repressor)
- BCL7B (BAF chromatin remodeling complex subunit BCL7B)
- BHMT2 (betaine--homocysteine S-methyltransferase 2)
- BMP10 (bone morphogenetic protein 10)
- BMP3 (bone morphogenetic protein 3)
- BRCA2 (BRCA2 DNA repair associated)
- C11orf71 (chromosome 11 open reading frame 71)
- C1orf35 (chromosome 1 open reading frame 35)
- C1QA (complement C1q A chain)
- C1QB (complement C1q B chain)
- CA12 (carbonic anhydrase 12)
- CACNB2 (calcium voltage-gated channel auxiliary subunit beta 2)
- CACYBP (calcyclin binding protein)
- CALD1 (caldesmon 1)
- CALHM2 (calcium homeostasis modulator family member 2)
- CAPN9 (calpain 9)
- CARMIL1 (capping protein regulator and myosin 1 linker 1)
- CARTPT (CART prepropeptide)
- CBFA2T2 (CBFA2/RUNX1 partner transcriptional co-repressor 2)
- CCDC59 (coiled-coil domain containing 59)
- CCNB1 (cyclin B1)
- CCND2 (cyclin D2)
- CD6 (CD6 molecule)
- CD7 (CD7 molecule)
- CDC14B (cell division cycle 14B)
- CDC45 (cell division cycle 45)
- CDK10 (cyclin dependent kinase 10)
- CDK13 (cyclin dependent kinase 13)
- CDS2 (CDP-diacylglycerol synthase 2)
- CEP68 (centrosomal protein 68)
- CFH (complement factor H)
- CHRDL1 (chordin like 1)
- CIZ1 (CDKN1A interacting zinc finger protein 1)
- CLDN15 (claudin 15)
- CLPX (caseinolytic mitochondrial matrix peptidase chaperone subunit X)
- CLTA (clathrin light chain A)
- CLU (clusterin)
- CMPK1 (cytidine/uridine monophosphate kinase 1)
- CNR1 (cannabinoid receptor 1)
- COIL (coilin)
- COL18A1 (collagen type XVIII alpha 1 chain)
- COL1A1 (collagen type I alpha 1 chain)
- CPNE3 (copine 3)
- CR2 (complement C3d receptor 2)
- CREBL2 (cAMP responsive element binding protein like 2)
- CRISP1 (cysteine rich secretory protein 1)
- CUL4A (cullin 4A)
- CYP2J2 (cytochrome P450 family 2 subfamily J member 2)
- DECR2 (2,4-dienoyl-CoA reductase 2)
- DSG2 (desmoglein 2)
- EBP (EBP cholestenol delta-isomerase)
- ECEL1 (endothelin converting enzyme like 1)
- EDEM3 (ER degradation enhancing alpha-mannosidase like protein 3)
- EFCAB11 (EF-hand calcium binding domain 11)
- EI24 (EI24 autophagy associated transmembrane protein)
- EIF1AX (eukaryotic translation initiation factor 1A X-linked)
- EIF2D (eukaryotic translation initiation factor 2D)
- ENPP1 (ectonucleotide pyrophosphatase/phosphodiesterase 1)
- ENSA (endosulfine alpha)
- EP400 (E1A binding protein p400)
- EPAS1 (endothelial PAS domain protein 1)
- EPOR (erythropoietin receptor)
- F8 (coagulation factor VIII)
- FBXL12 (F-box and leucine rich repeat protein 12)
- FBXO24 (F-box protein 24)
- GHR (growth hormone receptor)
- GNB5 (G protein subunit beta 5)
- GNG5 (G protein subunit gamma 5)
- GOLGB1 (golgin B1)
- H4C4 (H4 clustered histone 4)
- HBB (hemoglobin subunit beta)
- HBS1L (HBS1 like translational GTPase)
- HIF3A (hypoxia inducible factor 3 subunit alpha)
- HSPA13 (heat shock protein family A (Hsp70) member 13)
- HTR5A (5-hydroxytryptamine receptor 5A)
- ICAM3 (intercellular adhesion molecule 3)
- IGFBP1 (insulin like growth factor binding protein 1)
- IQCH (IQ motif containing H)
- ITCH (itchy E3 ubiquitin protein ligase)
- KCNK7 (potassium two pore domain channel subfamily K member 7)
- KERA (keratocan)
- LHCGR (luteinizing hormone/choriogonadotropin receptor)
- LIMCH1 (LIM and calponin homology domains 1)
- MEIS3P1 (Meis homeobox 3 pseudogene 1)
- MIA2 (MIA SH3 domain ER export factor 2)
- MRM1 (mitochondrial rRNA methyltransferase 1)
- NABP1 (nucleic acid binding protein 1)
- NAXD (NAD(P)HX dehydratase)
- NCR3 (natural cytotoxicity triggering receptor 3)
- NOTCH1 (notch receptor 1)
- NRF1 (nuclear respiratory factor 1)
- NRSN2 (neurensin 2)
- ODR4 (odr-4 GPCR localization factor homolog)
- P4HA2 (prolyl 4-hydroxylase subunit alpha 2)
- PKP3 (plakophilin 3)
- PPID (peptidylprolyl isomerase D)
- PPP1R14B (protein phosphatase 1 regulatory inhibitor subunit 14B)
- PRCP (prolylcarboxypeptidase)
- PRDX3 (peroxiredoxin 3)
- PRKCQ (protein kinase C theta)
- RAB11FIP2 (RAB11 family interacting protein 2)
- RAB3GAP2 (RAB3 GTPase activating non-catalytic protein subunit 2)
- SBSPON (somatomedin B and thrombospondin type 1 domain containing)
- SHTN1 (shootin 1)
- SIRT3 (sirtuin 3)
- SLC35F6 (solute carrier family 35 member F6)
- SNAP25 (synaptosome associated protein 25)
- TEDC2 (tubulin epsilon and delta complex 2)
- UGDH (UDP-glucose 6-dehydrogenase)
- ZC3H7B (zinc finger CCCH-type containing 7B)
- ZNF821 (zinc finger protein 821)
- ZNF83 (zinc finger protein 83)

Down-regulated or lower (49):
- ALMS1 (ALMS1 centrosome and basal body associated protein)
- ARHGAP25 (Rho GTPase activating protein 25)
- ARL4A (ARF like GTPase 4A)
- ASAH1 (N-acylsphingosine amidohydrolase 1)
- BMAL1 (basic helix-loop-helix ARNT like 1)
- CALY (calcyon neuron specific vesicular protein)
- CCDC68 (coiled-coil domain containing 68)
- CHP2 (calcineurin like EF-hand protein 2)
- CHPF2 (chondroitin polymerizing factor 2)
- CLIC3 (CLIC family member 3)
- CMAS (cytidine monophosphate N-acetylneuraminic acid synthetase)
- DMAC2L (distal membrane arm assembly component 2 like)
- DMP1 (dentin matrix acidic phosphoprotein 1)
- DOCK6 (dedicator of cytokinesis 6)
- DTNA (dystrobrevin alpha)
- EIF3M (eukaryotic translation initiation factor 3 subunit M)
- ELAVL2 (ELAV like RNA binding protein 2)
- ENC1 (ectodermal-neural cortex 1)
- EPS8 (EGFR pathway substrate 8, signaling adaptor)
- ERLIN1 (ER lipid raft associated 1)
- GATA3 (GATA binding protein 3)
- GNPDA1 (glucosamine-6-phosphate deaminase 1)
- HAVCR1 (hepatitis A virus cellular receptor 1)
- HNRNPL (heterogeneous nuclear ribonucleoprotein L)
- HRH3 (histamine receptor H3)
- IFNA2 (interferon alpha 2)
- IFRD1 (interferon related developmental regulator 1)
- IGF2BP2 (insulin like growth factor 2 mRNA binding protein 2)
- IL13RA1 (interleukin 13 receptor subunit alpha 1)
- JMJD6 (jumonji domain containing 6, arginine demethylase and lysine hydroxylase)
- KIAA0485
- MCFD2 (multiple coagulation factor deficiency 2, ER cargo receptor complex subunit)
- NPBWR2 (neuropeptides B and W receptor 2)
- NR3C1 (nuclear receptor subfamily 3 group C member 1)
- NRAS (NRAS proto-oncogene, GTPase)
- NTRK2 (neurotrophic receptor tyrosine kinase 2)
- PMP22 (peripheral myelin protein 22)
- PROS1 (protein S)
- PRR15L (proline rich 15 like)
- PRUNE1 (prune exopolyphosphatase 1)
- PTPRK (protein tyrosine phosphatase receptor type K)
- RECK (reversion inducing cysteine rich protein with kazal motifs)
- RFX5 (regulatory factor X5)
- SH3BP5 (SH3 domain binding protein 5)
- SNHG20 (small nucleolar RNA host gene 20)
- STXBP1 (syntaxin binding protein 1)
- TBC1D1 (TBC1 domain family member 1)
- TOX4 (TOX high mobility group box family member 4)
- TP53BP1 (tumor protein p53 binding protein 1)
